# CPC004 VCAP 6H-piplartine-10.0

Organism: Homo sapiens
Source: Enrichr library LINCS L1000 Chem Pert
Set type: genes differentially expressed after treatment with a drug or compound
Resource: https://clue.io/

Up-regulated or higher (171):
PLXDC1, CYLD, RIMS2, AKR7A2, CEACAM21, HSPH1, C2orf42, SRC, BBX, KAT7, SOD2, CCR9, CNTN1, EDA2R, PLS3, CCNA2, CPNE6, POU5F1P4, RGS5, ANO2, PLXNB1, MNAT1, DKK3, HEG1, ADH5,
SLC37A4, STXBP2, MELK, JMJD7, C3AR1, TGFB2, KLHL26, ASRGL1, CASP1, EIF2D, C11orf71, RETREG2, GHR, CD44, BSPRY, SLC38A7, DPT, RHOV, SRGN, PODXL, ABCD3, AMDHD2, CACNA1B, FGF8, FOXC2,
GRID2, REG1CP, CLEC16A, HLA-C, NREP, COPZ2, CCL25, PRY, SLC30A10, ANK1, ARHGAP33, GOLGB1, AURKA, TAF4, PTK2B, EN1, KLHL21, EML3, CTF1, PRCP, CHRNG, RBM15B, GYPA, RPA1, LAP3,
CALD1, PLXNA1, CA4, PLCE1, GCFC2, ANKRD36BP2, TLCD3A, APOE, RNASEH2A, PARD3, ADCY2, ZNF586, POP5, ZNF91, NOTCH1, GALNS, FBXL6, SPPL2B, PRX, DMAC2, SMYD3, HEMK1, HDAC6, UTP25, CALM3,
ARF6, IPO13, VWA7, COL11A2, SUV39H1, CYP2J2, FBXL12, ZNF10, BCLAF1, OR10H2, RFX1, TWF2, ATN1, CCDC59, SLC35A1, DCUN1D4, EPOR, GTPBP1, PLSCR4, SMC1A, DPM2, SLC27A3, ELAC2, ALDH18A1, UBQLN2,
OGFOD2, GSTA3, GDI2, SQLE, TAF1A, SERPINB13, TCP10L3, PHGDH, UTP14A, DSG2, SIKE1, DUSP5, CACNB2, DICER1, ARL6IP1, HSP90B1, RREB1, WASHC4, FAM168B, CLCNKB, C5, SPINK2, NOX4, AASS, SLC22A1,
ARRB2, PPP1R14B, FLAD1, HNF4G, NRIP3, PLP1, SOX11, ANO1, NFIB, RFPL2, CYP46A1, CALU, RAD50, RASA1, EGFR, AK2, ARHGAP35, GPR31, RITA1, C3, SRPK3

Down-regulated or lower (66):
- HSPA13 (heat shock protein family A (Hsp70) member 13)
- PAFAH1B3 (platelet activating factor acetylhydrolase 1b catalytic subunit 3)
- OAT (ornithine aminotransferase)
- INF2 (inverted formin 2)
- LRPAP1 (LDL receptor related protein associated protein 1)
- IDH3A (isocitrate dehydrogenase (NAD(+)) 3 catalytic subunit alpha)
- HOXD10 (homeobox D10)
- IL21R (interleukin 21 receptor)
- ARHGEF17 (Rho guanine nucleotide exchange factor 17)
- FOXI1 (forkhead box I1)
- ARIH1 (ariadne RBR E3 ubiquitin protein ligase 1)
- IL16 (interleukin 16)
- ALOX5AP (arachidonate 5-lipoxygenase activating protein)
- SLF2 (SMC5/6 complex localization factor 2)
- IL17RC (interleukin 17 receptor C)
- SMNDC1 (survival motor neuron domain containing 1)
- CTTN (cortactin)
- ATP5PO (ATP synthase peripheral stalk subunit OSCP)
- AKAP13 (A-kinase anchoring protein 13)
- CERS4 (ceramide synthase 4)
- ARL1 (ARF like GTPase 1)
- PLEKHH3 (pleckstrin homology, MyTH4 and FERM domain containing H3)
- LPGAT1 (lysophosphatidylglycerol acyltransferase 1)
- TXNL4B (thioredoxin like 4B)
- EYA2 (EYA transcriptional coactivator and phosphatase 2)
- KARS1 (lysyl-tRNA synthetase 1)
- PMS2P5 (PMS1 homolog 2, mismatch repair system component pseudogene 5)
- CBX8 (chromobox 8)
- HNRNPH2 (heterogeneous nuclear ribonucleoprotein H2)
- IREB2 (iron responsive element binding protein 2)
- ARHGEF7 (Rho guanine nucleotide exchange factor 7)
- P2RY14 (purinergic receptor P2Y14)
- AHNAK (AHNAK nucleoprotein)
- CTSD (cathepsin D)
- TEDAR (terminal epidermal differentiation associated RNA)
- MTERF3 (mitochondrial transcription termination factor 3)
- ZNF148 (zinc finger protein 148)
- KAZN (kazrin, periplakin interacting protein)
- AURKA (aurora kinase A)
- IQGAP1 (IQ motif containing GTPase activating protein 1)
- ARMH3 (armadillo like helical domain containing 3)
- RBCK1 (RANBP2-type and C3HC4-type zinc finger containing 1)
- GCAT (glycine C-acetyltransferase)
- HTR5A (5-hydroxytryptamine receptor 5A)
- TAPBPL (TAP binding protein like)
- FCGBP (Fc gamma binding protein)
- COPB2 (coat protein complex I subunit beta 2)
- ALOX5 (arachidonate 5-lipoxygenase)
- DECR2 (2,4-dienoyl-CoA reductase 2)
- ABCE1 (ATP binding cassette subfamily E member 1)
- L1CAM (L1 cell adhesion molecule)
- IL13RA1 (interleukin 13 receptor subunit alpha 1)
- MOG (myelin oligodendrocyte glycoprotein)
- GNG12 (G protein subunit gamma 12)
- CTSE (cathepsin E)
- ATP6V0E1 (ATPase H+ transporting V0 subunit e1)
- FKBP4 (FKBP prolyl isomerase 4)
- DKK3 (dickkopf Wnt signaling pathway inhibitor 3)
- DCAF6 (DDB1 and CUL4 associated factor 6)
- APOA1 (apolipoprotein A1)
- ADK (adenosine kinase)
- CBS (cystathionine beta-synthase)
- DCAF11 (DDB1 and CUL4 associated factor 11)
- KCNK7 (potassium two pore domain channel subfamily K member 7)
- ING1 (inhibitor of growth family member 1)
- KAZALD1 (Kazal type serine peptidase inhibitor domain 1)
